Gene list: GSE48812 7 V 5 SULFORAPHANE HUMAN
Species: Homo sapiens
Database: Enrichr library RummaGEO DrugPerturbations 2025
Study: GSE48812
Set type: genes differentially expressed after treatment with a drug or compound
Resource: https://rummageo.com/

Up-regulated or higher (699):
SERINC5, GTF2H2, STK39, ALPK3, SPATA13, ZC3H10, PET117, ZNF606, COQ8A, THEM6, NPTXR, C13orf46, ATP10A, TMPRSS2, SLCO5A1, DNASE2B, NADK2, RAB15, FBXO9, GLYAT, ABCC4, PDE9A, CYBC1, CBX7, MED29,
MARCKSL1, SLC35E2B, NEK6, ATOSA, FCSK, GREB1, NEO1, ATP6AP1, CHST14, ADGRL1, CBX6, CYB5D1, GPSM1, PIR, ARSD, DDX53, RIMBP3, SLC46A1, MATCAP1, EPB41, TNFSF15, TMEM120B, NUMA1, CERS4, AADAT,
NECAB3, HOMER2, DENND11, MIMS2, DPH1, EHMT2, ADGRG6, CLDN8, TMEM125, SLC29A2, FAM168A, ZNF251, TC2N, XYLB, RYR2, PCDHB6, STX3, PRKAA1, DGKD, ACSL1, LMF1, KIF1A, DEGS1, SUGP2, ERBB2,
MAPDA, BSCL2, BRINP3, CYP2U1, CLCC1, KIAA0319L, HDHD5, DIRAS1, SLC25A30, SLC26A11, APBA2, PPFIBP2, IFT38, MYL5, STIM1, HOXC9, SETD7, C11orf71, MDM2, H4C15, SHROOM2, REPIN1, SLC33A2, PCDH20, MRPS35,
TMT1A, ELP2, SPRYD4, CSMD1, RPS6KL1, CCDC121, AKAP5, CLSTN1, TBC1D30, ERGIC1, SLC19A2, NACC2, GSR, NECAP1, PTPRS, MMP12, ACER2, CREB3L4, TFPI, GPR63, THNSL2, ACADSB, ASAH1, SEPTIN5, CFAP263,
FAM162A, HLF, IGF1, ZPLD1, MAGEA12, NUDT16, ERBB3, FAM120C, CNNM2, ISX, KLK2, PRR36, TTYH2, IKBKB, HINT3, THEM4, KCNQ2, DNAAF3, STRBP, TRIM54, TRIM46, TMEM63C, NEURL1B, SGSH, IFT70A,
MYH14, EPB41L1, AIDA, PPP3CA, MMEL1, KDM4B, MPP3, CPNE7, CAPN13, DGKQ, NPDC1, ULK3, GAGE12F, HMGCS2, IQCE, ARMCX3, EPHA10, C2orf68, AIF1L, STXBP5L, SH3GLB2, ZNF528, KLF11, SLC25A10, SRD5A3,
WWC1, MPV17L, IFT140, SLC30A4, PTPN18, USP54, SSTR5, BRF1, PRKD1, FAN1, MAN2A2, ELOVL7, MSI2, JRK, ZNF771, SPATA20, RWDD2A, SLC16A6, TTC39A, ST6GALNAC1, GATD3, ZBTB42, MCCC1, SLC22A2, CCDC125,
ENDOD1, ANKRD46, B4GAT1, PLEKHH1, TREX1, GAA, LPIN2, IDH1, AKTIP, PIK3CB, SLPI, PI4KA, ATP6V0E2, GALT, ALDH3B1, ROGDI, ARFGEF3, TBC1D9B, RDH11, DGAT2, SLC25A45, STUM, ZBBX, SRSF8, MAGEA3,
F5, ANAPC2, ZNF682, BKGD, ALOX15, EPHA6, RSAD1, NIPSNAP3A, TEX2, THRB, ABHD6, EGF, CYB561, ZNF726, FAM234B, NLGN1, C14orf132, SMPDL3B, SH3BP2, SVIP, COL6A1, CASTOR2, PLPP6, TMEM168, BSPRY,
BCHE, APPL2, CGREF1, ZNF32, PKN1, DNASE1, RASSF3, RUSF1, HOGA1, BICDL2, NETO1, SESN1, TGM3, SLC25A20, PER3, EEPD1, NUP210, MAGEF1, DIS3L, ACTR5, PCYOX1L, FOXA1, EEF2K, KNOP1, PRKACB,
RALYL, ATP1B1, MLPH, CGNL1, TMEM210, CSKMT, TRIM68, MOGAT2, DOP1B, KDM6B, TMCO4, GULP1, TBL1X, RXRA, PLA2G4F, CMBL, ZNF239, ETV1, CCDC78, BARD1, PLCB4, TRPV6, MLH3, MRAS, FSCN2,
CBFA2T2, HOOK2, NRN1, SCARB2, ABCA3, SLC45A3, RFX5, SHROOM3, PTGR1, GSE1, KRTAP11-1, GNL3, SPECC1L, MTARC1, SEC11C, GBA2, PARP10, TRIM3, PHF20, PTPRJ, SLC19A1, CDH15, NAP1L3, ABCD1, ABCF3,
CYB561D2, KANSL1, LACTB, RALGDS, OPHN1, TBX3, NLRX1, LTBP3, LRP12, PLA2G6, C4orf50, ACADS, RHBDF1, TUT1, MAGEA1, MPC2, OTULINL, ZNF512B, SLC5A6, DUSP3, ARX, GTF3C1, GLYATL2, HEATR3, SEPHS2,
FASTK, ECHDC3, NTPCR, HSPA12A, KCNAB2, NCAM2, TP53INP2, PRMT6, DENND1C, EID1, BEND4, TYW2, ABAT, DMAC2L, SIRT3, ENTREP2, PODXL2, QTRT1, NEU3, SMIM14, ANKRD16, ELL3, TMEM9, SNAPC5, PDZRN3,
EPHX2, SLCO4A1, GABRB3, SEZ6L2, NALF2, PMS2, MIA3, CFAP52, STK32C, EPN3, PIGN, AMPD2, CCDC159, DOCK3, DUSP16, LYNX1, ZCCHC24, BCL6, BHLHA15, COL26A1, MYRIP, APH1B, DCAF11, MAFB, COL6A2,
CAB39L, SEMA6A, LYRM7, AGFG2, PIAS2, MAML3, LHX2, HSD11B2, ENPP5, GRK2, SLC12A7, SIPA1L2, DCXR, SBNO2, MTARC2, KLHL26, H2AC6, BCL2L11, MAOA, FRMPD1, MAP1B, TOM1, NCOA1, ANK3, DCAF6,
GATA2, UGT2B15, DIPK1B, SPTBN2, PCSK6, AREG, ECHS1, NDRG2, RIOX2, WNK2, TTC38, ALDH3B2, ZBTB7B, ETFA, ZNF544, AMHR2, STEAP2, CYFIP2, FYRD1, HMG20B, OPLAH, FBXO44, ZFP90, TBC1D9, ATP9A,
ALDH1B1, H2BC21, KCTD20, CPE, HOXC12, SNRPN, PAX1, RAB17, H2AC25, RHPN2, ODAM, SLC11A2, B4GALNT1, MAST3, WDR3, P3H4, SLC22A3, NAAA, TXNIP, TMEM184A, HOXB13, CBX2, PEX5, HS6ST1, SLC26A1,
GPD1L, HID1, DRC4, CRAT, ACAP3, LYPLAL1, PCCB, MAGEA8, TBX15, SHTN1, KCNH8, ACOX3, NSF, KAT2A, TMEFF2, SCMH1, ATPAF1, NKX3-1, SLC43A2, TOX4, IL17RC, ZNF692, COA5, ADARB1, ZC2HC1C,
PYCR1, DBNDD1, OXSM, GLB1L2, ALDH6A1, TXNRD2, TELO2, DBT, CDC14A, NPR2, FAM13B, ABCA2, DHRS7, SAMD15, PARD3B, PLPP1, MACIR, TKFC, PHKB, CMTM4, LONP2, RAB6C, ZNF232, FOXRED2, ASB13,
PARP1, MLXIP, ACP3, TBCEL, PROM2, OSBPL5, ANXA9, MBOAT2, EARS2, UNKL, ATP7A, CCDC85C, ABHD2, AKAP1, ESRP2, SULT1A1, DUSP2, NVL, ARVCF, RAB24, TMC6, DYNLL2, CDK19, CAMKK1, NRARP,
WDTC1, HAGHL, TMEM129, RHPN1, PSEN2, ZNF664, SLC22A23, KDM6A, BBS10, KCNC3, ABLIM2, EFCC1, METAP1D, AMDHD2, SYT3, NKD2, GRHL2, LRRC20, CCDC110, GGCT, GRB10, ALDH3A2, ABHD4, TP53INP1, FAM114A1,
DNAH8, HLA-DMB, MYBPC1, IVD, ULK1, GAGE2A, WDR89, TAOK3, MRM3, SFTPA2, HGD, RFX6, CNGB3, PPFIA3, DIO3, GHR, EFNA5, ADRA2A, TBC1D24, EPB41L4B, CHKA, GCNT1, B3GALT9, UGT2B4, PGGHG,
ARHGEF26, CGN, PLPPR2, EDN2, SCAPER, NUDT2, ZMIZ1, ANKEF1, HLCS, CHRNA2, LPAR3, DPYSL5, SLC37A1, CYB5R5, PSKH1, SAR1B, ABCB6, NDUFAF6, KLHL23, SNTA1, CIPC, GTF2H2C, CNDP2, ZNF875, RIMS4,
SDSL, POLRMT, AGO1, SYNGR1, MAPK8IP1, GPRIN2, DGKB, STEAP1, CNTN5, TMEM38B, TMEM140, RUNDC1, FA2H, ASPHD1, SELENBP1, NPRL2, AGO4, TRPM2, PAIP2B, TMEM268, PIK3R3, LIMCH1, UGT2B17, MSL3B, CNTNAP4,
TMTC4, SMARCD2, FGFRL1, P4HTM, MLLT1, IMPA2, C9orf152, PSD4, GOLM2, PURA, DSEL, PPP2R2C, GASK1B, CRELD1, ATP13A1, MMACHC, CBLN2, GABRA3, ANKH, TSPAN33, PGC, HTR6, PGAP3, SORD, UPK3A,
LMNB2, DOT1L, ANKRD24, MAPRE3, PIK3C2B, CPNE3, HSD3B7, RCL1, RETREG1, GOLM1, SARM1, SLC25A16, ST3GAL1, MYO6, CARNS1, KIAA0513, NADK, ARRB1, PODXL, FECH, SNAP47, FOLH1, FBXL17, COQ6

Down-regulated or lower (1304):
SACK1D, ARL4D, DAND5, OAS3, IGFBP7, CCNYL1, PACC1, PLIN3, LDLR, ITGB5, JUP, ZFP36, ADAMTSL5, HSPA1B, HACD4, PRKD2, CRIM1, SPCS3, FLII, QKI, PORCN, CCT5, CLASP1, DHRS3, FNDC3B,
CNIH1, MCM10, MXD1, KANK1, B4GALT1, RUSC2, GPX2, ERLIN1, SMYD2, CDCA8, TNFAIP1, CHST3, RASSF8, HMG20A, ETS2, PDE4DIP, IGFBP4, THBS2, TEX10, SPAG5, KLF6, MST1R, SCD, LTA4H, SMAGP,
TNFRSF21, MGAM, RAP1GDS1, NCKAP5L, RALB, SPRED1, KDSR, CCNB1, HTRA1, HDAC7, F11R, PKP2, ARPC1B, PRR11, AKIRIN2, PLXNB1, ZFP36L1, DSE, ETV5, IGF2, ADAM19, CERS6, SSR3, ADAM17, TMEM51,
PADI3, PLAU, KIF20A, FURIN, CHRNB1, FBXO7, ACOT7, FLRT3, CYFIP1, HLA-E, SAP130, GPR75-ASB3, KBTBD2, FHL2, MAP3K20, PLEKHG5, MCFD2, RPL5, SH3GLB1, PLEC, NBAS, LONP1, METTL4, TRIB3, CLIP2,
SACK1G, IFFO2, CHST11, WDR37, CORO2B, GPR153, CAB39, ARSI, CALU, PABPC4L, GPX7, OSBPL10, ZFAND3, JDP2, EPHA2, GINM1, GLS2, CWC25, NTM, SERTAD2, HOXD8, CCDC80, PPP1R3C, EFNB1, APOBEC3C,
YWHAH, CA12, APLP2, IL1RAP, ZBTB40, PHACTR2, HMGN2, SPESP1, GNAI3, CDK17, KRT31, HNRNPM, ZNF697, AKT3, PCDH7, ITGA3, TCF20, MFSD2A, WTIP, AURKA, KPNA2, MSANTD3, APBB2, MYL12A, PRSS12,
TLE4, MYH9, B2M, COXFA4L3, IRF1, EWSR1, MED10, KLF12, FAM168B, RNF217, UXS1, SMURF2, LGALS9, SOAT2, SOWAHC, SEMA3F, KDM5A, SPTAN1, RRP7A, HROB, PPY, NIPAL1, SLC14A1, MOB3C, PDE7A,
GPR39, SLC31A2, TNRC18, MTHFD1L, NTAN1, FAT1, LMO7, MBD1, SLC7A1, GBP6, AUNIP, CASP4, IFITM3, INCENP, COL7A1, PLK1, DPYSL4, TREM1, DHDDS, MAP4K4, EFEMP2, EMP2, EXOC6B, HDGFL3, DDOST,
OPTN, IRF6, PTPN1, DCTN1, KIF13A, CTSB, SQLE, UGCG, LIMA1, PLXNA1, SLC25A24, PTPN14, COL17A1, CRCT1, ABRACL, PEG10, BMAL1, FOXC2, LPXN, DERA, LRP12, KDM1A, STAT6, CARD16, RPS6KA4,
OPN3, CLMP, ARPC2, ADORA2B, SERPINB5, PLPPR5, PTBP1, EIF4G2, TAGLN2, PIF1, ADH5, SORL1, EHD1, ASAP1, CDCA5, HNRNPK, FJX1, EXT2, AKR1C1, ITGB4, RBBP7, ATXN7L3, KCNK1, BCAR3, CAPN6,
COL4A2, WBP1L, AMIGO2, WDFY2, GJD3, CCNB2, TMED7-TICAM2, NUDT15, SPC25, RIPK2, NDE1, CLIC1, FGD6, BTBD7, TMEM170A, SH2B3, CACUL1, CSNK1E, DNMBP, ARPC5, AGFG1, CALM2, HR, KATNA1, INPP4B,
MSN, PLRG1, LUZP1, C1D, RBM33, CA10, FGFR2, TIMM10B, RBMX, KRABD1, TMEM39A, TNFRSF6B, SLC20A1, ALS2, PKN2, SENP1, LAMB1, WNT7A, LHFPL2, SH2D3A, CFH, SLC39A13, PIGU, TACC3, CYYR1,
JMJD6, ECM1, MCAM, NPC2, ATP10D, STK17B, CD44, MYO1B, DBF4B, SEC14L1, ABI1, EHBP1L1, FBN2, ENG, PTGS1, CPA6, RUBCN, RFTN1, PCMT1, PPP1R14A, CLSTN1, CFAP251, DPP9, TSPAN5, RYK,
RAC2, CACNA2D1, ULBP2, ARCN1, BAZ2A, PLSCR3, CCND2, TWIST2, RANGAP1, TMOD3, HLA-C, DHTKD1, ACTN4, BLACAT1, GAS6, KIF23, ATXN1L, SNAP23, KHNYN, GNAI2, PKM, PLOD3, ZNF629, MCMBP, SH3PXD2A,
TSKU, UBXN2A, NIP7, CRYBG2, SFPQ, PLS3, F3, GRAMD2B, BNC1, CCNA2, ERO1A, USB1, PLK3, KHDRBS1, KRT8, ECE1, TRIO, WBP11, HKDC1, PAX8, ZSWIM6, H3-3B, SRSF3, ZNF486, HSPA9,
TSPAN14, NEK2, RNF25, NHSL1, ETS1, TRIOBP, PANX1, SKA1, TCEAL9, CEP15, CDC42EP1, DDX39B, TRIP6, CTSZ, CBL, GRN, CSNK2A2, JAK1, LYN, METTL2B, DHX33, SP140L, RAB14, MYADM, SPINDOC,
C6orf89, M6PR, SND1, ELF4, CEMIP2, ZWINT, RABGEF1, PPP1R14C, PDLIM4, YIPF5, G3BP1, TBC1D2, PI4K2A, CDH24, BCL10, GNL1, AFDN, PAPSS1, KLHL5, SNRK, IARS1, TNFRSF1A, UST, RAB38, MUL1,
DENND2B, EXTL3, HMGN4, PRXL2A, SRGAP1, RBMS2, ALDH1A3, ANPEP, RAP2B, IGSF3, MAP3K9, STC2, CD55, PLCD3, TPBG, KLC1, SLC75A1, IKBIP, FRMD4B, CD47, ACSF2, CGAS, STON2, ADAM8, SPTLC1,
STK17A, TRPV4, DCTD, BICD2, ARMCX1, PTK7, PSMD1, CDYL, NCK2, SQOR, FGFBP1, CAP1, NPTN, MKRN1, TPM4, KLF5, HSPA5, FABP5, MYCBP2, DKK1, AKR1E2, TICRR, CD68, KLF3, ASXL2,
MFGE8, HIPK3, ST14, DPEP2, U2AF1, OSBPL3, TMED9, WDR48, DGKA, ARHGEF2, MEAK7, ADIPOR2, ZNF22, NAB2, VSIR, SEMA4C, PALM2AKAP2, ZFP92, NXN, SLC38A1, CTSC, DDB1, FBXL19, SERPINE1, IDS,
SERP2, CTTN, PDLIM5, TMEM154, MCL1, NT5DC3, RHEB, PVR, SMURF1, WDR47, SERPINB1, S100A3, DHX8, RCN1, CEACAM6, MYL12B, SAMD5, CHAMP1, TXNDC5, TRAM2, PLK2, MICAL2, NFKBIE, MYOF, MARS1,
HSPG2, SGMS2, PARVA, PPP3CA, A2ML1, FLNB, FKBP9, ETV4, SNX7, LDHA, APP, SLC1A5, SRRM1, PSMB9, RAB22A, B3GNT2, DNAJB6, HMGA1, EMP1, MARCHF4, LEMD3, BAK1, EZR, RNF103-CHMP3, NBPF3,
CSGALNACT2, THBD, RHOG, SNAI2, COL4A6, ENTPD3, RRAS, IL4R, YY1, BAG3, EHD2, CDC50B, B4GALT5, P4HA2, SH3BP1, RAB7A, SLC20A2, RRM2, TMCC3, RARS2, IRS2, IL33, GPR161, VPS37B, PRKAG2,
STK26, NUP37, AMOTL2, STK24, CDC42EP3, MREG, GSDMD, FBXL14, GADD45A, GPC1, ANKLE2, TGFA, SLC8A1, SLC16A1, PLEKHM2, ENTPD7, HNRNPA1, ZNF281, GCLC, HTATIP2, FDPS, AMOTL1, PAMR1, CRYBG1, C3orf52,
PRPF38B, KRT18, TMEM40, SEMA7A, SH3BGRL3, QPCT, CYB5B, APAF1, SPATS2L, GNG12, GTF3C4, GABPB1, ALDH7A1, NUP50, TENT4A, TCIRG1, IRS1, CAPN2, SLC16A2, B3GNT8, PLA2G4A, ABT1, PRC1, ZNF436, TMUB2,
PLCH2, ARL4C, NMT1, NOTCH2, HIF1AN, KIFC3, RAB11FIP5, CYP51A1, ANP32E, CDK7, HMGCS1, MSMO1, QNG1, PDLIM7, RNF149, HOMER3, OSBPL9, SKA3, ITGA6, NID1, SAE1, LRIG1, MYO1E, LAPTM4B, SLC30A1,
SRGN, LAMA5, EFHD2, LGALS9C, FUCA2, DESI2, COL18A1, DPY19L1, PRNP, TACSTD2, DYRK3, MAPK13, GPAT3, KRT9, SAV1, SAMD4A, SPRR2D, HP1BP3, ARID3B, SEC14L3, FYB1, ABCC3, PLPP6, ERCC1, CHPF2,
CAVIN2, HMGB1, LGALS7B, ELOA, EDEM1, SMARCC1, TRAF3IP2, MAPRE1, FBLN1, AGPS, CMIP, WDR26, RRAS2, SPINK6, TULP3, CYRIB, HLA-A, HSPA8, ANO6, PPP4R1, FBLIM1, IQGAP1, ATL3, BLM, OSMR,
CORO1C, SMOX, ZFYVE1, GJB6, TPD52L2, TPM3, MICALL1, SVIL, PFKP, GPR87, DUSP7, SULF2, HNRNPAB, ZDHHC18, YWHAZ, RHCG, TTLL4, RALA, PGM2L1, MOB2, KPRP, NDFIP2, TRIP10, KCNH8, SH3TC2,
EXOSC10, TMEM50A, PGAP4, CNEP1R1, TRAM1, DIPK2A, PDLIM1, ARHGAP40, SCAF4, XRCC5, TGFBI, GTPBP2, LRRC8A, ANTXR2, POLR3C, RASAL2, C6orf132, SLC35B3, LRATD1, TNNC1, CWF19L1, LYPD3, METTL9, MISP, ATRN,
COTL1, AIPL1, TXNDC9, MAFG, EPB41L4A, ADGRA3, NPAS2, CNOT8, CDCA4, RBBP5, CELSR1, FIP1L1, KLF13, TFAP2A, SERPINH1, HOXD10, CMTM6, NCSTN, NCAPD2, SCRN1, KIFC1, MRPS10, RRAGC, SHC1, DUSP4,
GORASP2, PARD3, ESRP1, FAM110C, DYSF, DYNC1I2, YKT6, INAVA, GLRX3, STRN4, FSTL3, PLPBP, CNN2, MTBP, BMAL2, TSEN15, HOXD9, ATP2B4, KLF10, PFN2, ALS2CL, CDC42EP5, JADE2, MYO5B, CNN3,
AHR, PGRMC1, LMNA, CLDN1, PXDC1, CMTM7, MAP3K7, HMGCR, VEGFA, FUS, FRMD4A, TNKS, NCEH1, MKRN2, KCTD5, DUSP14, G0S2, DPYSL3, ELL2, MTMR3, DAB2IP, ERRFI1, ITPR3, DUSP6, MMP9,
PLP2, STAU1, OXSR1, DDIT4, ABI2, UBP1, VCL, HBEGF, PML, HMOX1, ABLIM1, SMAD3, SCGB1D1, COPA, MED17, ANXA3, MVD, TUBB6, OSBPL6, LAMB3, ZFAND6, ORC6, PKN1, HAUS2, BMP1,
MICA, ACTN1, UBA2, IGF2BP3, TGFB1, LETM2, SMARCD1, TNIP1, CAPN1, PRIM2, ANXA5, HMGB2, MFNG, PLCXD2, ASXL1, KIF2C, SLC9A7, MED20, KIF4A, KIAA0040, CCT4, UNC13D, TINAGL1, TDRD12, SPRY4,
PPP3R1, PHYHD1, DNAJC9, CYP24A1, ZYX, FEZ2, SERINC2, STMN1, OSBP2, MAFF, SLC1A4, BZW2, ARTN, GNAQ, RAB1A, PCSK9, HSP90AB1, EMC1, EPB41L2, ARPC1A, CPVL, LAMP1, ABL1, TGM2, LAMA1,
RTN4, SCNN1A, ARHGEF7, GPATCH8, SALL3, ERC1, PXDN, STX6, BASP1, BACE2, IL13RA1, CD24, JAG1, RNF8, UBE2C, RBM3, GTSE1, LGALS3, NCAPH, CLDN11, ANTXR1, PLAUR, NRAS, VIM, SEC24D,
CHMP1B, CYP4X1, MUSK, TGFBR2, WWC2, CHAF1A, CORO1A, PHLDA1, TIPARP, HOXB2, STIP1, TJP2, KCTD12, ESYT1, KRTAP2-3, PLCB3, GALNT2, F2RL1, DUSP11, FLNA, TMSB4X, TES, RAB31, UBE2D3, NCAPG2,
REPS1, AURKB, PPP1R13L, ZNF496, DPYD, PCYT1A, SDC4, PALLD, DRC11, BCL2L12, GGH, PROSER1, APOL6, HAPSTR1, DONSON, EXT1, PRKCQ, SYT8, SEMA3C, TRIP12, PGM1, CDA, PLXNA2, CCNF, BTBD10,
ZNF572, PDCD1LG2, RAP1B, CCNA1, FGF13, POTEF, ABHD13, TNFRSF10A, RCC2, SERTAD1, AJUBA, DEFB1, SKA2, ARL6IP6, HAUS7, DR1, GPX8, CCN2, ATP13A2, CARD6, MOB1A, MYORG, SPRR2E, FBLN5, ITGA5,
CDV3, DGCR8, AGRN, PAFAH1B2, ESYT2, ITPKC, SLBP, KRT19, BFAR, ARHGEF1, WDR54, CD59, PLEKHA2, PABPC4, YAP1, GPBP1L1, YWHAQ, RACGAP1, TSPAN4, COLEC12, AHSA1, TMEM43, TIMP3, PKP1, VLDLR,
WDR1, TNFRSF12A, PLA2R1, FBXO17, PTGFRN, COL4A1, RAB6A, SPIRE1, SNX9, RELT, RBMS1, SPSB3, VPS4B, PERP, TCOF1, XDH, ERAP1, CRYZ, KRT75, C3, PYGL, ESPL1, VANGL1, PICALM, DPYSL2,
SLC71A2, SHCBP1, CARD10, GSN, STK10, PDIA6, HNRNPUL2, MAL2, FST, MARK1, TFEC, GSTO1, CTNNA1, LGR4, SLC16A3, PLEKHG3, TMEM184B, CNOT9, DEPDC7, UXT, FANCD2, SOX2, TGIF1, LTBP3, MRC2,
PLA2G3, LOXL2, ITPRIP, PRDM4, SH2D5, PTBP3, ING1, CYB5R4, TANC2, KCNC4, TAGLN3, STK4, OAT, TRIB1, WHAMM, KCTD10, LIPG, CRK, PNLIPRP3, HEG1, HNRNPUL1, SNAPC1, PRPF4, MGLL, CKS1B,
NRP1, KLHL21, ASF1B, DSPP, FAM20C, SPTLC2, GM2A, AFAP1L1, PTPN12, TM7SF3, PPP4R4, CD82, SPINK7, AREG, HYCC1, GCLM, MAP1LC3B, VASP, SSH1, IL18, PTPRK, MRTO4, INF2, EHD4, TNFRSF10D,
ZNF574, NUMB, CRTC3, UGP2, CLPTM1, COL8A2, TDP2, ADM, CDCP1, KIF18B, RCOR1, KLK10, SAP30BP, ZBED2, BCAM, HNRNPF, DNAAF9, CAPN3, SCARA3, TP63, RUNX1, COL22A1, PPIC, NID2, SHFL,
CHST15, ERC2, CSTB, DKK3, MCC, GANC, RBFOX2, MTHFD2, UBE2H, ANXA4, JOSD1, PLTP, CHMP2B, CBFB, MMP28, PTGES3, CRKL, ARL8B, CLIP4, SLCO3A1, TENT5A, ZSWIM4, TM4SF1, MOGAT1, MYO10,
CYP2S1, SPHK1, KATNAL1, AHNAK, THSD4, ATP13A3, TXNDC12, LRCH1, DNAJA4, EIF3C, PHACTR3, ABL2, SMIM3, FOSL2, HOXD11, YWHAG, SPTBN1, LIMS1, ACVR1, GARS1, CLIC4, MKI67, DSC3, SWAP70, SPTSSB,
EBNA1BP2, MAST4, PRSS23, LPIN1, WDR45B, PITPNB, CSF2, VAMP3, TSPAN1, ZNF219, TCF19, TMPRSS11D, YWHAB, FRAS1, MMADHC, ARL6IP1, ACTR2, ZNF516, MPZL2, RHOA, PPP1R18, NCOA3, RBM12, SPRED2, STRN,
NECAP2, BLCAP, HJURP, MVP, STARD13, NDEL1, PGF, AP3S1, ERMP1, CTNNB1, CPEB2, EGFR, EPAS1, NSD2, CD1D, SMTN, RBM14-RBM4, LMNB2, ST3GAL6, SMCO2, MXRA7, ENC1, SERPINE2, MGAT5, LDHB,
PI15, TFPI2, WNT5A, SERPINB8, MAPK14, SLC35D1, COL16A1, KIRREL1, AMMECR1L, RPRD1B, FSTL1, HPSE, LGALS3BP, IRF2BP2, UHRF1, DCBLD2, PHF13, HMGB3, HES2, FSCN1, DIAPH1, GALNT18, ROBO1, NSG1, GLB1,
TPX2, TGOLN2, MLLT11, LTBP1, AHNAK2, CHRAC1, GPRC5A, ZNF185, RAI1, IER5, SLC15A4, SEPTIN10, GALNT6, SPSB1, C22orf23, AP3B1, CD274, HMCES, GADD45B, TLR4, SRRT, FKBP1B, ITCH, GSDME, DUSP5,
TFG, WDR53, LATS2, SDK2
